# BRD-K69505608

Organism: Homo sapiens
Source: Harmonizome dataset LINCS L1000 CMAP Chemical Perturbation Consensus Signatures
Set type: small molecule perturbation
Association: gene-small molecule associations by differential expression of gene following small molecule perturbation
Measurement: gene expression by L1000 assay

Increased expression (222):
WDR26, FARP2, SFT2D2, HSP90B2P, TAX1BP1, TTC17, LRRFIP1, ACAP2, ITGB5, ATP6AP2, GDF15, PGRMC2, STK25, ETFDH, SERPINB7, KHSRP, ARPC2, SPAG1, CHODL, ZSWIM8, ERBB3, KLHL20, YTHDF2, UBE3A, PLA2G12A,
SS18L1, SLC38A1, THUMPD1, ARHGAP33, MIA3, TMEM39A, EDRF1, GARS1, FEM1B, ZNF654, N4BP1, PRR36, PTPRR, NEMP1, ENDOU, CSRNP2, NOL4, NPTX2, KCTD13, BLZF1, MMUT, OS9, ERGIC2, EIF4A2, RCOR1,
DGS2, GLYR1, B4GALT4, SCAMP5, RSRP1, STX16, SEC24C, RMND5A, ZBTB11, H2BC21, CDK11A, DDI2, FLRT1, ZNF507, USP15, ICMT, UPF3B, TRIP12, CDH13, CLCC1, MBNL1, NBR1, SLC35A1, C2CD2L, YTHDC2,
BCHE, TSPYL2, PLAGL1, EPRS1, HOOK1, IQCB1, PCMTD2, AOC2, SEMA3A, PASK, ODAD2, ZNF281, RNF11, ANKRD55, ZXDC, MARF1, CD46, ARHGEF2, MCM2, KHDC4, ZCCHC8, TERF2IP, ITGB1BP2, OR12D3, SYT13,
MAST2, YY1AP1, MYD88, UBN1, CLCN3, ZFAND6, PI4KA, ZNF451, RIOK2, NDUFA5, ATG4A, TFRC, SMC4, BRD8, GTPBP2, C14orf132, MFSD1, NXF1, SGCD, MED8, SNRK, TRPA1, SUN1, RAPGEF2, RNF13,
ACRV1, QTRT2, RPA1, APP, SPATA2, USP33, ZER1, NRBF2, SPAG16, PANK4, MED23, THAP9-AS1, STRAP, KCNMB2, IFRD1, PRG4, EGR3, GCC1, UPK3B, DKFZP586I1420, PRKAR1A, HIBCH, CHST1, VPS4B, CROCCP2,
SGMS1, CEP76, GOLGA8H, LARP4, CSGALNACT2, RNF34, SRSF11, RBBP6, AFF1, TMEM168, SLC6A2, SP2, RAB7A, KCND2, ATP2B1, APOOL, GLS2, ABCG1, PLAAT1, RINT1, MINK1, WIPF2, KIFBP, FAM111A, TRAPPC11,
MON2, DMPK, PRKD1, RAB3GAP1, AGGF1, CALCOCO1, NR0B1, PPP1R10, MNT, KCNMB3, THOC2, UBAP1, KLHDC10, ZNF235, NLRP2, FBXO3, SEC24D, PTPRN, KLF10, BTAF1, OSBPL8, HAGH, SPG7, NDEL1, ATG2B,
SOX13, CAMTA2, WARS1, HECA, SEC62, RAC1, PCDHB8, SEPTIN2, UBE2O, MANSC1, CDIPT, HDLBP, LEMD3, OVGP1, GPR17, SF3A1, UBR2, IK, MYO6, MEF2D, KDM7A, RNF114

Decreased expression (234):
DLGAP5 STXBP2 SUGCT HEY1 PDLIM1 FGF17 ESPN DCAKD ETV3 SSTR5 LSM12 ADAMTSL2 GSR MSMB SIX3 CYBA KCNIP2 ASB13 RBBP9 KRT6B DHRS12 EIF2S3 MDM4 GRTP1 HDAC6
PRDM8 WFDC8 SPEF1 TRIM13 PDE6G NEUROG1 NME4 PTPRCAP PLAAT2 SLC52A1 NABP2 RABEPK ZFHX4 ENDOD1 KRT5 CYP27A1 C8orf33 LDAF1 HOXA6 RBMS3 HDHD3 ADRA2B UBE2D4 CDK6 HHAT
KANK3 NTN3 DAPK2 ABHD14A SIX1 OSBPL7 NIPSNAP1 GPX1 TNK1 MEGF8 KIF1C ABR HBB RFXAP SACS PPARA MYL9 TGIF2 FARSA ADRA2C FANCA WSCD1 HOXC8 FSTL3 PHAF1
OPA3 SPIDR PYY2 GPX3 OSM CDCA3 NUDT3 KRT16 CWF19L1 TAGLN DCAF10 TTPAL CEP295 MRPL23 FLT3LG DUSP3 HACD3 GJA8 P3H3 ALDH1B1 RAB8A ATF7 DDX31 ENSA HPD
CYP2W1 NACC2 GBX2 GPALPP1 C12orf43 RRP9 SEC14L2 SLC25A15 RARB GAMT OR2H2 THOC6 ZNF385D RAB3IL1 ANGPTL7 RAD51D TBC1D2 KLK15 CHRNB1 SNX17 SLC25A10 HMHB1 ADCY8 CCND2 RFX2
BIRC5 B4GALT7 ATP7A ACTA2 KRT6A FXN CFAP410 STX10 KPNA3 DIXDC1 THRAP3 PUS7L CD177 ARRB1 ADRB1 PNO1 NREP OR10H1 GSTM1 PAAF1 SLC27A2 C5AR2 PPIB DBH ERN2
DENND2B UBE2G2 JAM3 BFSP1 EDNRA PIGR PRDM9 HES2 HOXD12 PLA2G10 TBC1D16 TARS2 NUBP1 GEMIN7 TP53 IFT22 HNF1B OTUD7B AQP6 EIF3G PHC3 TNIK PIWIL2 ANOS1 APAF1
ADAM19 PCBP4 POSTN SPTBN1 NOS1 IKZF4 C11orf16 GRWD1 HS6ST1 MT1X SYNPO GMPR2 S100A2 ZNF669 PTGES2 FMO3 CASP2 COPZ2 LEP RNLS PRB3 ONECUT2 ZMAT3 MAP4K2 MUC4
IRF9 MRPS12 A4GALT STEAP4 IGFALS GEMIN6 EPCIP P2RX3 SCN5A ITGA2 CORO2B OSGEPL1 FOXC2 PEX5 MAP3K2 BANF1 CDS2 ZNF91 TBKBP1 SNN ANXA6 TIMM50 GADD45GIP1 LSM2 HK2
SPAG8 SEMA6B EMP3 TFEB FAM215A ARHGAP15 MSI1 FCER2 POMC
